Organism: Homo sapiens
Source: Enrichr library LINCS L1000 Chem Pert
Set type: genes differentially expressed after treatment with a drug or compound
Resource: https://clue.io/

Up-regulated or higher (158):
ABR, ACO2, ADAM11, ADH5, ADRA2A, AGO2, AK2, AKAP8L, AKAP9, ALDH18A1, AP2S1, APMAP, APOE, AQP1, ARHGAP33, ARHGAP35, ARID5B, ARSD, ART1, ATP1A1, ATP2B2, ATP5F1D, ATP5MJ, ATXN10, AURKA,
BCL7C, BSPRY, BTD, C11orf71, C5, CACNA1D, CACNA1I, CACNG4, CACNG5, CALU, CAPN10, CAPRIN1, CASP1, CCDC25, CCDC59, CCKAR, CCKBR, CCL25, CCND1, CEP104, CHMP4A, CHMP6, CIB2, CLDN7, CNTN1,
COPZ2, CRBN, CREB1, DBH, DDX28, DGCR11, DICER1, DOCK6, DSG2, DUSP5, EDA, EI24, EIF1AX, EMC7, EML3, EN1, ENTREP3, EPB41L3, EPOR, ESR1, ETV2, FAM149B1, FBXL12, FLT1, FN1,
FNBP1, FOXC2, GABRB3, GINS2, GLO1, GLP2R, GPR107, GPR22, GRIK1, GTF2E2, H2BC4, HADHA, HEMK1, HIGD1B, HLA-C, HNF4G, HOMER2, HSP90B1, HSPH1, IGHM, JPT2, KIF20A, KIF5C, LAP3, LOXL3,
MAP2K5, MELK, MNAT1, MPC2, MPIG6B, NALF2, NOTCH1, NPC1, NPHP4, NQO2, NREP, ODR4, OGFRL1, P4HA2, PAGR1, PHGDH, PHKB, PKLR, PLSCR2, PLXDC1, PLXNA1, PLXNB1, PODXL, POLG2, POP5,
PRCP, PTK2B, PTPRF, RAD50, REEP5, RFPL2, RFX1, RIMS2, RITA1, RNASEH2A, RNF167, RNGTT, RNH1, RPL18, SIRT3, SLC27A3, SLC29A1, SLC30A10, SMC1A, SMYD3, SPPL2B, SSTR3, STIMATE, TAF1A, TAF4,
TBC1D31, TG, TMEM97, TRIM13, UBE2C, WDR26, ZC3H7B, ZNF586

Down-regulated or lower (33):
- OSBPL7 (oxysterol binding protein like 7)
- ACSBG1 (acyl-CoA synthetase bubblegum family member 1)
- ZNF862 (zinc finger protein 862)
- CACNA1I (calcium voltage-gated channel subunit alpha1 I)
- ID4 (inhibitor of DNA binding 4)
- ZYX (zyxin)
- EED (embryonic ectoderm development)
- STAT5B (signal transducer and activator of transcription 5B)
- HLA-DMA (major histocompatibility complex, class II, DM alpha)
- DNAJC6 (DnaJ heat shock protein family (Hsp40) member C6)
- CCL5 (C-C motif chemokine ligand 5)
- JMJD6 (jumonji domain containing 6, arginine demethylase and lysine hydroxylase)
- CAMK2A (calcium/calmodulin dependent protein kinase II alpha)
- CPM (carboxypeptidase M)
- TCF12 (transcription factor 12)
- CALM1 (calmodulin 1)
- LDHC (lactate dehydrogenase C)
- ENOPH1 (enolase-phosphatase 1)
- ATXN7L1 (ataxin 7 like 1)
- CACNA1S (calcium voltage-gated channel subunit alpha1 S)
- RUVBL1 (RuvB like AAA ATPase 1)
- ETHE1 (ETHE1 persulfide dioxygenase)
- FHL2 (four and a half LIM domains 2)
- NGRN (neugrin, neurite outgrowth associated)
- HAUS7 (HAUS augmin like complex subunit 7)
- LINC01565 (long independently transcribed non-coding RNA 1565)
- KPLCE (KPRP N-terminal and LCE C-terminal like protein)
- OCM2 (oncomodulin 2)
- CDC14A (cell division cycle 14A)
- INO80B (INO80 complex subunit B)
- BHLHE40 (basic helix-loop-helix family member e40)
- BAHCC1 (BAH domain and coiled-coil containing 1)
- CHN2 (chimerin 2)

Set: CPC007 PC3 6H-ncgc00188535-01-10.0
